Coexpressed Gene Module M11A From Cerebral Cortex PMID18849986
Mus musculus, Enrichr library HDSigDB Mouse 2021

Study: PMID:18849986
Set type: gene signatures collected for Huntington's disease research
Resource: https://www.hdinhd.org/

Genes (162):
Ablim1, Acad8, Adra2a, Ago3, Ankrd11, Apeh, Appbp2, Arih1, Atg12, Atp1b1, Atp2b1, Atrx, B4gat1, Bag5, Bnip3l, Cadm1, Calm1, Calm2, Calm3, Cap2, Cask, Ccnd2, Ccnt1, Cdc42bpa, Cep104,
Cep350, Cep68, Chd4, Cox20, Csrnp3, Ddx24, Dicer1, Dnajb14, Dync1i1, Efnb2, Ehbp1, Enc1, Epha4, Fam13a, Fam169a, Fbxo21, Fermt2, Flrt2, Fxr1, Gabra1, Gabra2, Gas7, Glg1, Gnal, Gnao1,
Gnb1, Gpatch8, Gria3, Grk3, Gsk3b, Hipk1, Hrk, Ids, Igf1r, Il6st, Ing1, Kcnk10, Kdm5a, Kif1a, Kif5c, Klf9, Klhl24, Kmt2a, Kpnb1, Kras, Map9, Marcks, Mbd4, Med13l, Mrps31,
Mtpap, Mxd4, Myh10, Naa15, Nbn, Ncald, Ncoa3, Nek1, Nfat5, Nktr, Nr1d2, Nrip1, Nrxn1, Numa1, Pclo, Phactr1, Phactr2, Phf3, Pik3r1, Pkn2, Plod2, Ppfibp1, Ppig, Ppm1a, Ppp1r12a,
Ppp1r9a, Prpf40a, Prrc2c, Psd3, Ptpn4, Ptpro, Pwp1, Rab14, Rabgap1l, Rap2a, Rapgef2, Rasa2, Rbbp6, Rbm25, Rnf115, Ro60, Rragd, Scaf11, Sec14l1, Sec23ip, Serinc3, Sf1, Sf3b1, Sipa1l1, Slc16a7,
Slc25a36, Snca, Spag9, Spen, Spin1, Srrm2, Srsf11, Synj2bp, Tcf25, Tcf4, Tenm3, Terf1, Tfam, Tiprl, Tmem106b, Tnpo1, Tox4, Tpr, Trak2, Tspan5, Ttbk2, Ttc3, Ttf1, Ubn1, Ubxn7,
Uqcrfs1, Usp1, Usp33, Vcp, Vgll4, Washc4, Wipi2, Wnk1, Yy1, Zbtb38, Zbtb43, Zmym2
